Organism: Homo sapiens
Source: Harmonizome dataset LINCS L1000 CMAP Chemical Perturbation Consensus Signatures
Set type: small molecule perturbation
Association: gene-small molecule associations by differential expression of gene following small molecule perturbation
Measurement: gene expression by L1000 assay

Increased expression (265):
METTL22, ENOX2, LHPP, CPSF4, FICD, PCK2, PREB, TTBK2, RBM12B, ZNF785, HMGCL, DNAJB1, GOLPH3L, SLC37A4, COX11, DET1, EIF4EBP1, PITX2, SMARCAL1, TMEM97, FADD, PLCH1, PAX6, RABGAP1L, PPFIA1,
TRIB3, LDLRAD4, SULT1A1, TULP3, KCTD7, TRMT1L, NBAS, COMMD4, SURF1, WDR45, GEMIN8, BCL2L13, TMEM260, IFT27, NPRL2, SLC38A10, TRPV1, TMEM184C, UPK3A, MKKS, TCEAL4, ACTMAP, MAP2K5, EIF2D, TTC31,
TTLL1, PGM3, CLCN3, PIGV, CNGA3, NMRK1, LDAH, ECSIT, RNF187, CBX7, POP7, OGFOD2, RPH3AL, ARHGAP12, ARHGEF10L, MAP4K3, KRCC1, CCDC15, SPACA9, ADAM7, ING4, FBXL15, MBNL2, FAHD2A, ARMCX6,
AP3S2, TPD52L2, FBXL14, LRP6, CACNA1A, NR1D2, SGF29, MLLT11, SIRT5, VPS8, PARN, ODAM, SCN3A, PUS7L, ATRAID, QPRT, THYN1, NSMCE4A, TCEA2, RWDD2B, BBX, MPI, DYNC2LI1, PRKAA2, RPL23AP7,
DDO, TLR5, ASB13, TCTA, VPS13A, ACVR2B, HMGN5, ANKRD13C-DT, MLH3, BFAR, PTPRN, ECI1, ZBED8, P4HA2, KAT8, WDR59, ELAPOR1, NFASC, PYROXD1, LY96, CCDC25, GNPAT, CIITA, UNC50, ZNF189,
SULT1A2, UBE2D4, CLCN4, TAF6, SCLY, BAG3, LARP6, RBM41, SYT17, MUTYH, KIAA0586, MAGI2, STARD7, TRAPPC12, SCGN, ABHD14A, ZNF292, LETMD1, LRCH3, IFT140, PIK3IP1, PARG, VIPAS39, RAB29, SCRN3,
ZCCHC4, BLTP1, GSTM4, SRPRB, PEF1, ARMCX1, ANGEL2, TTI2, DNAJB6, PRPSAP2, RIN2, GMPPA, SPINK1, P4HA1, WBP1L, ZNF175, ANKMY2, GOLGA1, CCSER2, NEK1, CROCCP2, PAPOLG, ZNF232, FZD7, ABHD2,
SH3YL1, CDK19, LOC730101, MPG, TNFSF13, C10orf88, ETAA1, UROS, SCAND1, WASL, CCND1, TAGLN, CSN3, METTL18, MICU1, ST18, MRPL49, CROCCP3, FBP1, COG2, IDH1, CBY1, TMEM187, USP21, PPFIBP2,
ABRAXAS2, NDRG2, ATP2C1, RAP2A, CDKL3, MAGIX, ADAM22, MCOLN3, RBM4B, SUPT7L, CEP70, DUOX2, PHF21A, WDCP, TMEM214, KYNU, LIN37, NR2C1, DCLRE1B, POP5, ITGB3BP, TBC1D31, AHCYL2, PCGF1, ALDH6A1,
GLT8D1, CREBL2, ATF2, ZNF518A, PMS1, ABCA11P, SHQ1, PDK3, TST, DNAJB2, TTLL7, PSPH, SPATA7, TFB1M, IGSF6, RDH14, TRIM2, CENPM, MAPK7, DNAJC9, ZNF257, LYRM1, PTCD2, NIBAN1, S100PBP,
C2orf42, POLR2C, SNX24, GATD3, CCPG1, HDAC6, ALPK3, IQGAP2, DNAJC12, CEBPB, HDHD3, IFT46, NR3C2, LDAF1, ARHGAP22

Decreased expression (268):
NOLC1 CCT2 CDK2 CCNA2 EPPK1 POLR1C COLEC12 RELB CDH5 ZBED2 DHX9 STAT3 LGI2 ADAM20 MMP19 RAPGEF3 KLK13 CALCRL CCL2 ASAP1 UBAP2L STOM WNT7A PPRC1 NECTIN2
FAM153A JPT2 NOTCH4 GABRE KLK8 RGCC RUNX3 CD81 MYC HBE1 CHERP TACSTD2 TEAD3 CCND3 AVPR1B BUB1B DOCK6 IGSF3 SOX17 PVT1 RBM25 FGF18 ARHGEF15 MUC16 CARD14
DRD5 PZP CLDN17 LIF NFKB1 INHBB PAX1 GTPBP4 RPS26 XRCC5 THRB CD40LG ALS2CL POTEKP KCNA2 POM121L2 KLF6 ILF2 MCL1 SOCS3 IMPDH1 SUCLA2 NXF2 SBNO2 MAL
CCKAR CEP170B ELF1 SCEL GPR37 CD200 BPNT2 JUN GNL2 SMARCC1 KLK10 WIZ TAF9B IFI16 NLRP2 RHOA SNRK TMA7 MAB21L4 ROBO4 PDGFB GJC1 TAPT1 CASZ1 JAG2
MAGEA12 ZNF215 ATP1B1 TIE1 LYVE1 KLK14 SLC9A3 HSPG2 H2BC9 SH2D3A REC8 SMARCA5 BECN1 TARS1 EMP1 CCNA1 LBR MXRA5 NFKB2 BNIP2 LAMA4 MCM2 IER3 PPT1 TGM2
RPL7 ODAD2 EHD4 RAB3D PLAU ASIC2 CPNE7 EMCN CHRNB3 NFKBIE PCDHA3 TSPAN32 PCNX1 KLK11 PSMB8 EDN1 MED4 IGFBP3 EIF3J OR12D2 GRK1 WWC2 CAPRIN1 ETS1 RRP8
PHF10 SERBP1 CELSR1 PDE1B PTPRB RBMS2 LSP1 THBS1 BYSL CFI CLK2 HOXC13 AP2B1 EGR3 IL23A LEF1 HLA-B ANKS1B NFYA SEMA3G TNPO1 DKK2 SCAF8 TCERG1 SCD5
RNF39 RASGRF1 SRF WWTR1 PGGHG TRIP10 PPP1R16B IL18BP SRSF4 DKC1 GFRA4 ZNF207 NCBP1 YTHDF2 PLAGL1 COPS8 PRSS21 KHDRBS1 RFC3 ADPRH PTAFR LHX3 PDCD11 MAGEA10 DONSON
SEC14L1 BICD2 SERPINB10 ALPP S1PR1 DNAJA2 CLCF1 RPS3A CLDN11 B2M ZIM2 DLK2 GFRA3 BCL3 FAT4 NPM1 MPDZ ZNF35 ANGPT2 RALB ACTN2 HMGB1 RBM3 HSD17B1 ATG3
PER2 SMU1 DHX38 MAP7D1 ZNF550 BMP3 PADI3 CD8B MDH2 ARID5B NUP188 PRKDC PPFIA2 ATAT1 NOCT BLMH EPS8L2 SPTBN5 BRME1 SEMA3B PDZD2 LAMB1 TJP1 MAD2L1BP CDC5L
MISP KCNA4 CTNNAL1 RGL2 PPT2 DHX15 KRT83 EFNA5 HLA-DRB1 RIPK4 BAZ1A HNRNPH1 MICA RIMS1 RAB30 COX6A2 SEMA6D MATR3

Set: BRD-A37523642
